# CPC006 OV7 6H-narciclasine-10.0

Organism: Homo sapiens
Source: Enrichr library LINCS L1000 Chem Pert
Set type: genes differentially expressed after treatment with a drug or compound
Resource: https://clue.io/

Up-regulated or higher (133):
- ACKR4 (atypical chemokine receptor 4)
- ACTG1 (actin gamma 1)
- ADAMTS7 (ADAM metallopeptidase with thrombospondin type 1 motif 7)
- ADIPOR1 (adiponectin receptor 1)
- AGK (acylglycerol kinase)
- AMDHD2 (amidohydrolase domain containing 2)
- ANGPTL2 (angiopoietin like 2)
- ANKRD10 (ankyrin repeat domain 10)
- ANKRD17 (ankyrin repeat domain 17)
- AOC1 (amine oxidase copper containing 1)
- AP2S1 (adaptor related protein complex 2 subunit sigma 1)
- APOOL (apolipoprotein O like)
- AQP1 (aquaporin 1 (Colton blood group))
- ARHGAP28 (Rho GTPase activating protein 28)
- ARHGAP33 (Rho GTPase activating protein 33)
- ARHGAP35 (Rho GTPase activating protein 35)
- ARHGEF3 (Rho guanine nucleotide exchange factor 3)
- ARID1A (AT-rich interaction domain 1A)
- ARID5B (AT-rich interaction domain 5B)
- ASPA (aspartoacylase)
- ATP11A (ATPase phospholipid transporting 11A)
- ATP1A1 (ATPase Na+/K+ transporting subunit alpha 1)
- ATP2B1 (ATPase plasma membrane Ca2+ transporting 1)
- ATP2B3 (ATPase plasma membrane Ca2+ transporting 3)
- ATP2C1 (ATPase secretory pathway Ca2+ transporting 1)
- ATXN10 (ataxin 10)
- BAG4 (BAG cochaperone 4)
- BAP1 (BRCA1 associated deubiquitinase 1)
- BCLAF1 (BCL2 associated transcription factor 1)
- BEX4 (brain expressed X-linked 4)
- BTD (biotinidase)
- BTN2A2 (butyrophilin subfamily 2 member A2)
- C11orf71 (chromosome 11 open reading frame 71)
- C6orf47 (chromosome 6 open reading frame 47)
- CA14 (carbonic anhydrase 14)
- CACNG4 (calcium voltage-gated channel auxiliary subunit gamma 4)
- CACNG5 (calcium voltage-gated channel auxiliary subunit gamma 5)
- CALU (calumenin)
- CAMSAP1 (calmodulin regulated spectrin associated protein 1)
- CARMIL1 (capping protein regulator and myosin 1 linker 1)
- CASP1 (caspase 1)
- CAV2 (caveolin 2)
- CCDC59 (coiled-coil domain containing 59)
- CCL25 (C-C motif chemokine ligand 25)
- CCND2 (cyclin D2)
- CD44 (CD44 molecule (IN blood group))
- CDKN1C (cyclin dependent kinase inhibitor 1C)
- CENPS (centromere protein S)
- CEP104 (centrosomal protein 104)
- CEP85 (centrosomal protein 85)
- CETN1 (centrin 1)
- CIAO3 (cytosolic iron-sulfur assembly component 3)
- CILP (cartilage intermediate layer protein)
- CLDN7 (claudin 7)
- CMAS (cytidine monophosphate N-acetylneuraminic acid synthetase)
- COBL (cordon-bleu WH2 repeat protein)
- COCH (cochlin)
- CYRIA (CYFIP related Rac1 interactor A)
- DCAF11 (DDB1 and CUL4 associated factor 11)
- DDB1 (damage specific DNA binding protein 1)
- DGCR11 (DiGeorge syndrome critical region gene 11)
- DHRS7 (dehydrogenase/reductase 7)
- DKK3 (dickkopf Wnt signaling pathway inhibitor 3)
- DSN1 (DSN1 component of MIS12 kinetochore complex)
- DTNA (dystrobrevin alpha)
- EGF (epidermal growth factor)
- EHD2 (EH domain containing 2)
- EI24 (EI24 autophagy associated transmembrane protein)
- EMC7 (ER membrane protein complex subunit 7)
- EN1 (engrailed homeobox 1)
- EPB41L1 (erythrocyte membrane protein band 4.1 like 1)
- EPOR (erythropoietin receptor)
- EZH2 (enhancer of zeste 2 polycomb repressive complex 2 subunit)
- FAIM (Fas apoptotic inhibitory molecule)
- FLJ42627 (uncharacterized LOC645644)
- FRY (FRY microtubule binding protein)
- FZD2 (frizzled class receptor 2)
- FZD3 (frizzled class receptor 3)
- GHRHR (growth hormone releasing hormone receptor)
- GLRX (glutaredoxin)
- GOLGA1 (golgin A1)
- GPR107 (G protein-coupled receptor 107)
- GPR22 (G protein-coupled receptor 22)
- GRK6 (G protein-coupled receptor kinase 6)
- HAVCR1 (hepatitis A virus cellular receptor 1)
- HEMK1 (HemK methyltransferase 1, mitochondrial release factors N(5)-glutamine)
- HERC6 (HECT and RLD domain containing E3 ubiquitin protein ligase family member 6)
- HIC2 (HIC ZBTB transcriptional repressor 2)
- HLF (HLF transcription factor, PAR bZIP family member)
- HNF4G (hepatocyte nuclear factor 4 gamma)
- HOMER2 (homer scaffold protein 2)
- HSPG2 (heparan sulfate proteoglycan 2)
- ITGA4 (integrin subunit alpha 4)
- ITPR1 (inositol 1,4,5-trisphosphate receptor type 1)
- KDM3A (lysine demethylase 3A)
- KIF18B (kinesin family member 18B)
- KIF20A (kinesin family member 20A)
- KIF5C (kinesin family member 5C)
- KIRREL1 (kirre like nephrin family adhesion molecule 1)
- LILRA6 (leukocyte immunoglobulin like receptor A6)
- LOXL3 (lysyl oxidase like 3)
- LSM14A (LSM14A mRNA processing body assembly factor)
- MPC2 (mitochondrial pyruvate carrier 2)
- MTERF3 (mitochondrial transcription termination factor 3)
- NABP1 (nucleic acid binding protein 1)
- NOS3 (nitric oxide synthase 3)
- NOTCH1 (notch receptor 1)
- NOX4 (NADPH oxidase 4)
- NPM1 (nucleophosmin 1)
- NR3C1 (nuclear receptor subfamily 3 group C member 1)
- ODR4 (odr-4 GPCR localization factor homolog)
- P4HA2 (prolyl 4-hydroxylase subunit alpha 2)
- PHKB (phosphorylase kinase regulatory subunit beta)
- PPIL2 (peptidylprolyl isomerase like 2)
- PRCP (prolylcarboxypeptidase)
- PRKAG2 (protein kinase AMP-activated non-catalytic subunit gamma 2)
- PWP1 (PWP1 homolog, endonuclein)
- RAD50 (RAD50 double strand break repair protein)
- RAD51C (RAD51 paralog C)
- SH3BP5 (SH3 domain binding protein 5)
- SMNDC1 (survival motor neuron domain containing 1)
- SORBS3 (sorbin and SH3 domain containing 3)
- SPAG7 (sperm associated antigen 7)
- SPR (sepiapterin reductase)
- SYK (spleen associated tyrosine kinase)
- TAF1A (TATA-box binding protein associated factor, RNA polymerase I subunit A)
- TERF2IP (TERF2 interacting protein)
- TLL2 (tolloid like 2)
- UBE2C (ubiquitin conjugating enzyme E2 C)
- UBQLN2 (ubiquilin 2)
- UGCG (UDP-glucose ceramide glucosyltransferase)
- UTP14A (UTP14A small subunit processome component)
- XBP1 (X-box binding protein 1)

Down-regulated or lower (73):
- PPP1R12B (protein phosphatase 1 regulatory subunit 12B)
- CPNE6 (copine 6)
- ADRA1A (adrenoceptor alpha 1A)
- CRTC3 (CREB regulated transcription coactivator 3)
- FPGS (folylpolyglutamate synthase)
- ZNHIT2 (zinc finger HIT-type containing 2)
- AJAP1 (adherens junctions associated protein 1)
- ALDH8A1 (aldehyde dehydrogenase 8 family member A1)
- KNOP1 (lysine rich nucleolar protein 1)
- MAPKAPK2 (MAPK activated protein kinase 2)
- KDSR (3-ketodihydrosphingosine reductase)
- HBB (hemoglobin subunit beta)
- HRH4 (histamine receptor H4)
- LINC01565 (long independently transcribed non-coding RNA 1565)
- RECK (reversion inducing cysteine rich protein with kazal motifs)
- TALDO1 (transaldolase 1)
- DNPH1 (2'-deoxynucleoside 5'-phosphate N-hydrolase 1)
- DMAC2L (distal membrane arm assembly component 2 like)
- DCK (deoxycytidine kinase)
- BTF3 (basic transcription factor 3)
- BLOC1S1 (biogenesis of lysosomal organelles complex 1 subunit 1)
- DOCK6 (dedicator of cytokinesis 6)
- LMX1B (LIM homeobox transcription factor 1 beta)
- DHRS2 (dehydrogenase/reductase 2)
- XPNPEP3 (X-prolyl aminopeptidase 3)
- ITCH (itchy E3 ubiquitin protein ligase)
- BMAL1 (basic helix-loop-helix ARNT like 1)
- H2BC8 (H2B clustered histone 8)
- NR0B1 (nuclear receptor subfamily 0 group B member 1)
- GNG11 (G protein subunit gamma 11)
- OAZ2 (ornithine decarboxylase antizyme 2)
- PPFIBP2 (PPFIB scaffold protein 2)
- GSTM1 (glutathione S-transferase mu 1)
- PLS1 (plastin 1)
- IGF2R (insulin like growth factor 2 receptor)
- CD7 (CD7 molecule)
- TANC2 (tetratricopeptide repeat, ankyrin repeat and coiled-coil containing 2)
- CCDC144A (coiled-coil domain containing 144A)
- IL16 (interleukin 16)
- BLNK (B cell linker)
- CAMK2B (calcium/calmodulin dependent protein kinase II beta)
- JMJD7 (jumonji domain containing 7)
- DPY19L2P2 (DPY19L2 pseudogene 2)
- DPF2 (double PHD fingers 2)
- CRY2 (cryptochrome circadian regulator 2)
- NUS1P3 (NUS1 pseudogene 3)
- DICER1 (dicer 1, ribonuclease III)
- EIF5A (eukaryotic translation initiation factor 5A)
- PRB1 (proline rich protein BstNI subfamily 1)
- ZNHIT6 (zinc finger HIT-type containing 6)
- PDE4DIP (phosphodiesterase 4D interacting protein)
- CLEC7A (C-type lectin domain containing 7A)
- ADAM28 (ADAM metallopeptidase domain 28)
- FUBP1 (far upstream element binding protein 1)
- GZMK (granzyme K)
- ALAS1 (5'-aminolevulinate synthase 1)
- ARHGAP33 (Rho GTPase activating protein 33)
- DNAH3 (dynein axonemal heavy chain 3)
- CLUL1 (clusterin like 1)
- AGXT (alanine--glyoxylate aminotransferase)
- ARHGAP19 (Rho GTPase activating protein 19)
- UBR7 (ubiquitin protein ligase E3 component n-recognin 7)
- PPIA (peptidylprolyl isomerase A)
- APOL5 (apolipoprotein L5)
- HESX1 (HESX homeobox 1)
- EIF1 (eukaryotic translation initiation factor 1)
- ELP5 (elongator acetyltransferase complex subunit 5)
- CASP3 (caspase 3)
- IKBKB (inhibitor of nuclear factor kappa B kinase subunit beta)
- H4C4 (H4 clustered histone 4)
- IL6 (interleukin 6)
- SPINK2 (serine peptidase inhibitor Kazal type 2)
- CASKIN2 (CASK interacting protein 2)
